# A549 LUMINESPIB 1ΜM 24H

Organism: Homo sapiens
Source: Enrichr library Sciplex Drug Perturbation Signatures 2025
Set type: genes differentially expressed after treatment with a drug or compound
Resource: https://jaspar.elixir.no/

Up-regulated or higher (500):
UGDH, PLOD1, TMEM164, LRP6, DSC3, VPS35, SFSWAP, HPGD, HDAC2, SNAP25, PTMA, SPAST, ADAM17, ARRB1, DMXL1, EIF3E, IL1R1, RTF1, ABHD3, LRCH3, SRRM1, DNPEP, TAF15, BRD4, DENND4C,
RAB3GAP1, PDS5B, PGRMC2, RPL15, PHLPP1, HSPA8, CCDC91, FLVCR1, AKAP12, TSKU, RMND5A, STAG2, DFFA, KANTR, UBE2J1, FNBP4, RPL7A, ZC3HAV1, RPLP1, SYNE2, GPD2, RRP12, GAB2, EIF3B, VPS13B,
PON2, ECE1, RHPN2, CSNK1D, SENP6, NUP98, ABCD3, CASP10, ST6GAL2, GCNT2, FOXJ3, CPEB4, NFAT5, PPP6R3, USO1, DLG5, RPS8, ARHGAP21, PRKDC, S100A6, GRB2, UBR4, XRCC6, ATL3, TEAD1,
NAP1L1, NCKAP5, VPS29, IGFBP1, SLC35A3, ATXN7L3B, IFFO2, KANK1, HAVCR1, ANKRD26, LARGE1, RPS5, MSI2, FOXK1, CHD8, ATP2B1, EGFR, RPL8, TMEM131, UXT, CEP128, HEATR5B, TANC2, KIAA1549, APTX,
ITPA, HIP1, CEP290, GDI2, PDGFD, STK32B, MEGF8, S100A4, IWS1, COP1, SHQ1, TP63, VCF1, RNF19A, YIPF4, RPL14, ASXL1, BRIP1, FTL, RASSF6, SLC67A1, WDR1, SYT1, RPL10A, RBM20,
ANKRD11, COPB1, TMEM120B, NCAPD2, CCNY, UBE2G1, REPS1, BASP1, SPATS2L, BOD1L1, PAPSS1, CORO1C, NT5DC2, ZBTB20, TNS3, HSPH1, MRPS18B, MRTFA, KPNA1, ARFGEF2, KTN1, TM4SF20, RHBDD3, BMP1, PRIM2,
ZC3H7A, SBNO1, TBC1D14, LOC112694756, CAMK2D, ARIH1, PER2, NUP210, SPTBN1, IGF1R, OAT, RBBP5, GPAT3, AKR1B10, SRC, ESCO1, GRIN2B, ANKRD33B, HSP90AB1, SFXN5, HSP90AA1, QRICH1, PAWR, HSPG2, ADAM32,
PRPF40A, CPLANE1, NR6A1, SMARCC2, INTS1, USP9X, BIRC6, MKNK1, KRT18, DDX50, AFTPH, CLU, PUM2, HOOK3, PHIP, C1S, FZR1, TXN2, FUT8, SMCHD1, MEGF9, CACNB2, FGD6, AKR1C1, CEBPZOS,
GPHN, CLASP2, RPS17, IGF2BP1, TKT, MBOAT7, GBE1, SLTM, TTC3, TRPC4AP, HADHA, CNOT10, ATP1B3, TXNL1, ILK, CDC27, KIF18A, RBM15, SIL1, CENATAC, FAU, RNASEK, DPY19L1, LARS2, ABCC2,
UGGT2, UBAP1, FAM13A, SKIC3, LGALS1, TGFBI, STIM1, NLGN4Y, HERC4, CAMKMT, ESYT2, EIF3H, ACLY, FBXL3, PIP5K1A, WASL, SLC9A2, HSPD1, IGSF11, MLLT10, BMP4, MRPL1, WASHC2C, SNX29, RPS19,
MTDH, MUSK, LMTK2, TGFBR3, RBMS1, DOCK10, PTPRJ, ITCH, DIDO1, BCCIP, JARID2, SPOP, KPNA6, EIF2B3, RPL13A, CSGALNACT1, AFMID, ATXN10, PCDHB16, CHORDC1, PALS2, NUP88, TAF1D, LRRC41, MPRIP,
COL18A1, TCF20, ZNF106, PDE10A, POTEF, DNAJC5, ZNF331, RBBP6, PTGES3, CCT7, SNX13, FLNB, NAT8, AP5M1, CAMSAP2, ARHGAP24, ZBTB25, FGB, UBR3, MAP3K8, HNF1B, PALLD, COL4A3, PTGR1, TPD52L1,
RPS29, RBMX, CLIP1, GLYAT, ELOF1, SNX1, HSPB1, PHACTR4, PARD6B, AHNAK, CTDSPL2, MYO9A, FIGN, SWAP70, SF3B3, FASN, CEMIP2, TMEM135, BRI3BP, HUWE1, RDX, VCP, TXNRD1, FGFR4, VDAC2,
LETM1, MYO19, CENPK, RPLP2, ATP6V0A1, TGFB2, ZBTB11, JAK1, NIPSNAP1, NUCKS1, RDH11, DSG2, EVPL, SIK3, DIPK1A, AKAP9, PLCE1, GCLM, NBEA, LHFPL2, METTL16, CREB3L2, LARS1, MYOF, ZSWIM6,
TENT4B, TMEM65, PPA2, STAT6, GULP1, ARHGAP35, SPTAN1, TASOR2, ETFA, RB1CC1, SVIL, EPB41, PDE4D, CPNE8, PRDX1, ZFC3H1, ASAP1, MAPK8, ELL2, PTOV1, GOLM1, STIP1, UTRN, ECPAS, ABHD12,
CYP4F3, TM4SF4, RPN2, ABCC1, LRRC8A, VPS4B, CBX5, COL4A4, NAMPT, CKAP4, CYP4F12, CCDC14, AHCYL2, PSMB7, ZNF507, TM2D3, ADD1, PLPP1, RAB10, PIGN, NONO, RPL23, RNF103-CHMP3, CLTC, ARID4A,
SEC31A, PKM, ARHGAP42, SLC25A13, RPLP0, NDUFB11, RPL39, IL6R, ARFGEF1, PPARA, TRAPPC10, LNX1, PCGF5, SNRPB, ZEB1, ATXN7L1, EYA4, TNPO1, PRKCI, NR3C1, CCT3, FGD4, TMPRSS4, ATF7IP, DYNC1H1,
TOB2, KDM4A, OSBPL9, MORC4, RPL32, EPHX1, RBM47, RANGAP1, ATP6V1H, ANXA1, APPBP2, GLIS3, GPATCH8, STK38, DARS1, COPA, ACTN4, TTC7A, ARHGAP29, GOLGA2, VAV3, SLC7A5, CA8, ASPM, PPME1,
NOTCH3, C1GALT1, KAT6B, SRRM2, DCBLD1, PTPN4, TEX10, CADPS2, SLC40A1, MKNK2, DCDC1, ACTG1, PPM1B, CENPF, KRT8, PRKAG2, EPRS1, STXBP1, PHACTR2, PACS1, RIMKLB, PKN2, GNPDA1, TPR, MBNL1,
DNM1L, USP32, SMG1, MYO10, CREBBP, RPS21, SLC2A1, OFD1, METAP2, HSPA1A, FTO, EIF2AK4, PSME4, MPG, MYO1E, EREG, CA12, CAPN1, PAFAH1B2, ABTB3, UBE2H, SETD2, THOC2, CCT2, PCSK5

Down-regulated or lower (500):
GPX2, LRMDA, MTCH2, FMNL2, BBX, MAGED1, DOCK5, COTL1, RBM33, DDAH1, PPARG, AGO2, PAFAH1B1, VPS72, ADAM10, IMMP1L, TMEM230, FAM177A1, RNASE12, FOSL1, SKIL, NTN4, EIF2S3, NOLC1, ERC2,
EZR, RIC8B, PATJ, PDLIM5, CYRIB, SNX8, EVI5, CNTN1, LRP10, GTF2IRD1, PCED1B, SH3RF1, UBA2, TSC22D1, MPP3, FGA, RNF149, KMT5B, CYFIP1, LRRK2, MBTD1, ATE1, DNAH14, PRKCA, SMIM14,
PDE8A, LDHB, MTCL1, ANO10, AK1, PECR, PTPN13, RIN2, ANKRD44, MLEC, FOXP1, MYH10, SLC12A2, MED13L, ITGB5, GLS2, ZNF33A, MGST1, ECI1, ELF3, KAT6A, MON2, CYB5B, C5, SLC39A11,
WDPCP, TRA2B, CEACAM6, YWHAE, TAC4, PTPRA, FGFR1, UBE2E1, DNAAF9, ALDH3A2, ZCCHC7, AGR2, NF1, SBF2, CCNI, CD151, DNAJC22, TNFRSF10B, BRCA1, STRN, RHOA, TIMP1, SLC35B4, EXT1, PTPRG,
RPL7L1, FBXL18, PITPNC1, PLCB4, WWOX, SLC23A1, BHLHE40, MUC5B, PITPNA, CNTNAP3B, NBAS, VCL, SLC1A5, INPP4B, LITAF, SIPA1L3, SCRN1, TSPAN14, ADD3, ITSN2, ASH1L, SH3D19, PCDH9, GOLGB1, SND1,
CACNA2D1, MTUS1, CHN1, CTSD, PLA2G4A, AVL9, BSG, SFPQ, DCBLD2, FRYL, HOMER2, POLA1, TBL1X, WDHD1, FNDC3B, NAV1, P3H4, SEC14L1, PGRMC1, GLG1, KATNBL1, KMT2D, YWHAQ, RUSC2, ESF1,
EHBP1, LMBR1, FLNA, IGSF3, CUX1, LRP8, HIF1A, TMEM165, YWHAG, VOPP1, SPATA6L, THADA, PLD3, PTPRF, ITGB1, MACROD2, ROBO1, RALY, BCAS3, SGPP1, NCOA7, SRPK2, FAM222B, CD44, R3HDM2,
IL6ST, HIPK2, CACNA1D, CATSPERB, PARP4, EFNA5, ZNF704, TCF12, ZNF652, CAPNS1, CD81, BCLAF1, RANBP17, NCEH1, ABCC3, CLASP1, LAMB1, SETBP1, SHANK2, RAPH1, BAIAP2L1, AEBP2, FGG, GPC6, NR1D2,
CHD1, PSD3, ITGA6, ABCA3, PPIB, SMURF2, ZNF609, VPS13A, CNKSR3, POLR2L, LAPTM4A, RNF13, CDC42BPA, CRK, MUC5AC, PLEKHA5, ELF2, RBM39, ATP1B1, EEIG1, DIAPH3, SYNJ2, ENO1, TMEM87A, SCAF11,
MYO1D, LDLRAD4, GRB14, SCD, CBR4, LCOR, RPH3AL, TTC28, AKT3, ITFG1, BAZ1A, ETV4, PUS7, MRPS34, BICD1, TPM4, COQ10B, SCAF8, PRRC2B, BAZ2A, TGOLN2, NETO2, PCNX2, MSH3, TM9SF3,
RNF213, PPP3CA, SLC25A21, RCOR1, EML4, ITGA3, RERE, CFAP44, RBPMS, CACNG8, OSBPL10, HMGCS1, GAREM1, CST3, SIPA1L1, FTH1, ANKRD27, ZNF148, AHI1, PUM3, SLCO3A1, COL4A5, FXYD5, PCNX4, PDE7B,
TLK2, PDE4B, THSD7A, PIAS1, MAP3K20, RPL11, GALNT10, PLAUR, STAT1, NEDD9, HSP90B1, SUFU, BLTP2, RASSF3, TGM2, TPM3, NPAS2, SERPINE1, TUFM, ATL2, UBE2D2, NCOA3, GTF2I, DTNB, RAD51B,
WSB1, IREB2, GRAMD1A, IER3, FOXN2, PRKCSH, PSMC4, FOCAD, STX8, XRCC5, MDN1, MAP1B, RACK1, UBASH3B, QTMAN, KYNU, TFPI, WIPF2, DST, PDXK, BCL2L1, TRA2A, LDHA, ALDH3A1, PRKD3,
LDLRAD3, EMP2, SRSF4, PMEPA1, AGAP1, ARHGEF28, YAP1, SNX17, PDIA3, MMD, DNAJC1, BPTF, PPFIA1, CNOT9, GATAD2B, VMP1, ITGAV, PPP6R2, PTPRM, ARF4, SCFD1, TMEM123, COMMD1, CAPZB, BMP6,
STAU2, ECT2, GMDS, CKAP5, TAOK1, RSRC1, TNFAIP8, RHOBTB1, SLC25A2, BMPR1B, GNAQ, PAPSS2, ARHGAP26, TMSB10, FN1, ERRFI1, BMPR2, PHGDH, ST3GAL2, SEMA3C, ATRAID, SPAG9, CYP24A1, PYGL, PARD3B,
CMTM4, NCKAP1, INTS7, SH3RF2, PRKCE, CNNM1, MFHAS1, BABAM2, BICC1, DUT, CREB1, SYAP1, NFIB, DGKH, CENPB, LUC7L, EZH2, ANK3, TRPM7, IGBP1, SMC4, VIM, LRIG1, FBXO17, NOSTRIN,
PTPN12, MIER1, USP42, ABTB2, MAGI3, ZNRF3, FAM107B, TNFRSF21, PRAG1, PLEC, WWTR1, MCU, SHLD1, PHYKPL, PRKD2, POC1B, CP, SMC5, XIAP, BCAP31, VKORC1L1, ATP11B, ACACA, TESC, TRAM1,
KANSL1, WWC1, PLD5, IGF2BP3, GAPDH, RAI1, ACTR3, FILIP1, SH3PXD2A, BNIP3L, SDCCAG8, EIF3K, TRAPPC9, SREBF2, LMNB2, PLEKHH2, PCYOX1, ACACB, FCGBP, KLF12, SAE1, ALCAM, GFPT1, TBC1D8, BDP1,
PKP4, LPGAT1, CLMN, POM121, CENPP, CLDN2, ALDH1A1, MLH3, PTPN9, NFIA, CHD9, SERPINA2, EGLN1, MTHFD1L, DDX46, PEAK1, APBB2, OPA3, ST3GAL3, MEF2D, RTN4, APP, KRT81, GNB1, THSD4,
RFX7, AXL, HM13, PFKP, SNX6, SESTD1, SPRED2, RNF43, PFN1, CRTC3, KIF18B, GPCPD1, TFCP2, RUFY2, MAML3, CNOT4, MLLT3, ARHGAP18, OSMR, TTLL6, TAOK3, WIPF1, SMYD3, NOL10, MLPH
